Organism: Homo sapiens
Source: Enrichr library LINCS L1000 Chem Pert
Set type: genes differentially expressed after treatment with a drug or compound
Resource: https://clue.io/

Up-regulated or higher (38):
CDK10, C6orf62, ZBTB35, AKAP9, AMZ2, ADAM17, CD8B, ATG9A, CDC5L, CDC14B, HDGFL3, CALR, CEP57, NFATC3, ZNHIT2, B3GALT1, CHERP, CD8A, CCNC, WFS1, IFNA2, ADM, SPR, ECEL1, ARMC9,
DSP, RNPS1, ACSF2, KAZN, DDB1, HADH, ATP6V0A1, ZNF783, SPP1, DUSP7, APBB2, TPI1, ELK4

Down-regulated or lower (57):
- HUS1 (HUS1 checkpoint clamp component)
- CLDN15 (claudin 15)
- C1orf21 (chromosome 1 open reading frame 21)
- GALR2 (galanin receptor 2)
- KRT31 (keratin 31)
- NCR1 (natural cytotoxicity triggering receptor 1)
- SMC4 (structural maintenance of chromosomes 4)
- APOE (apolipoprotein E)
- HES1 (hes family bHLH transcription factor 1)
- CDC14A (cell division cycle 14A)
- DCP1A (decapping mRNA 1A)
- TICAM1 (TIR domain containing adaptor molecule 1)
- NALF2 (NALCN channel auxiliary factor 2)
- CAPN1 (calpain 1)
- HUNK (hormonally up-regulated Neu-associated kinase)
- APBA1 (amyloid beta precursor protein binding family A member 1)
- PAX8 (paired box 8)
- ART3 (ADP-ribosyltransferase 3 (inactive))
- C1orf35 (chromosome 1 open reading frame 35)
- GATA3 (GATA binding protein 3)
- CPN2 (carboxypeptidase N subunit 2)
- GJB3 (gap junction protein beta 3)
- ENPP1 (ectonucleotide pyrophosphatase/phosphodiesterase 1)
- PKLR (pyruvate kinase L/R)
- B3GAT3 (beta-1,3-glucuronyltransferase 3)
- KIAA0509
- ATP2A3 (ATPase sarcoplasmic/endoplasmic reticulum Ca2+ transporting 3)
- EPOR (erythropoietin receptor)
- ALG12 (ALG12 alpha-1,6-mannosyltransferase)
- LAMA2 (laminin subunit alpha 2)
- DBI (diazepam binding inhibitor, acyl-CoA binding protein)
- ENSA (endosulfine alpha)
- POU5F1P4 (POU class 5 homeobox 1 pseudogene 4)
- KDM4B (lysine demethylase 4B)
- ATXN1 (ataxin 1)
- EVPL (envoplakin)
- CYP51A1 (cytochrome P450 family 51 subfamily A member 1)
- PPP1R12B (protein phosphatase 1 regulatory subunit 12B)
- BPESC1 (blepharophimosis, epicanthus inversus and ptosis candidate 1)
- INTS9 (integrator complex subunit 9)
- ARHGDIA (Rho GDP dissociation inhibitor alpha)
- ZNF492 (zinc finger protein 492)
- BMP2 (bone morphogenetic protein 2)
- CPOX (coproporphyrinogen oxidase)
- DCPS (decapping enzyme, scavenger)
- ERG (ETS transcription factor ERG)
- DPM3 (dolichyl-phosphate mannosyltransferase subunit 3, regulatory)
- WSB2 (WD repeat and SOCS box containing 2)
- ARIH1 (ariadne RBR E3 ubiquitin protein ligase 1)
- GFRA3 (GDNF family receptor alpha 3)
- COPS7B (COP9 signalosome subunit 7B)
- EIF3H (eukaryotic translation initiation factor 3 subunit H)
- SLC14A2 (solute carrier family 14 member 2)
- DPF2 (double PHD fingers 2)
- DNAJC6 (DnaJ heat shock protein family (Hsp40) member C6)
- DMWD (DM1 locus, WD repeat containing)
- BMP10 (bone morphogenetic protein 10)

Gene list: CPC005 HT29 24H-gemfibrozil-10.0
